SNX4
Homo sapiens, Harmonizome dataset CM4AI KOLF21J CRISPRi Gene Perturbation Atlas

sorting nexin 4. This gene encodes a member of the sorting nexin family. Members of this family contain a phox (PX) domain, which is a phosphoinositide binding domain, and are involved in intracellular trafficking. This protein associated with the long isoform of the leptin receptor and with receptor tyrosine kinases for platelet-derived growth factor, insulin, and epidermal growth factor in cell cultures, but its function is unknown. This protein may form oligomeric complexes with family members. Two transcript variants, one protein coding and the other non-protein coding, have been found for this gene. [provided by RefSeq, Nov 2012] (NCBI Entrez Gene Database, 8723)

Set type: gene perturbation
Association: gene-gene perturbation associations by differential expression of gene A following perturbation of gene B
Measurement: gene expression by RNA-seq

Increased expression (255):
ZBTB16, ADRB2, MUC6, DCAF4L1, PON1, PCDHB9, SLC35G6, DGAT2L6, SIRPB2, PDZD9, EPB42, GJA10, BTC, PRICKLE4, TMIE, ARL5C, ZNF436, DNAI2, HHEX, ERAS, P2RY2, HNF4A, ENPP6, GPR55, IL22RA1,
UCP1, PAX8, SLC22A13, TRPV3, CACNG1, TDRD6, TDRD9, UBA7, MOGAT3, OCM2, SMIM5, KCNE4, LRRIQ4, GNRH1, POSTN, THRSP, NOL3, LILRB3, RSPO3, ADH1B, DIRAS2, GPR26, FLI1, FBLN7, CEPT1,
SP7, PTGFR, NAA11, CATSPERH, RAB6D, CCDC9B, PNMA8B, STING1, SLC7A13, PTH1R, GBP6, GBP3, UNC5CL, SPI1, KRT80, TOMT, GASK1B, SPMAP1, THSD8, CSP2, CIMAP1D, C1orf202, LOC124903233, IHO1, CPHXL,
TAFA3, CCDC187, KASH5, SPRR2F, PDC, ANO3, APOBEC4, REC114, GDF10, OVOL3, LOC124900192, GGACT, SLC22A25, CATSPER3, AKR1D1, DSG1, WNT11, C1QTNF1, KCNT1, LMNTD2, ADRB3, ASB9, BDKRB1, DYNLRB2, PRG4,
BLNK, RBM46, PLB1, XAGE2, CCR3, CHRD, ADGRF5, C11orf91, ARR3, HHATL, VNN2, CLRN1, CALHM2, TDRD10, FBP2, SLC47A2, THTPA, POF1B, IGFBP7, ACKR1, ANKRD33, TBC1D21, CAMK2B, CMTM5, GP1BB,
LRCOL1, GFI1B, GAGE10, SLC11A1, CCDC27, ANKRD62, ATP10B, TCAP, LGALS14, IGIP, KCNA2, LAMB3, LMX1B, RIIAD1, LRRC26, TMEM31, TP63, B4GALNT1, CRHR1, MCCD1, CCL15, VWA7, P2RX2, CATIP, PCDHA13,
EGR2, OCM, RAD9B, MMP21, EMCN, SGCG, ACRBP, PCDHGA11, TSHR, LRRC38, THEM5, HIGD1C, NFE2, ANKRD30B, SLC34A1, FRMPD1, IRX3, BPIFC, ARID5A, TGM1, OIT3, SLC22A9, THSD1, PRDM13, MST1,
OR4D9, ZNF804B, SLC28A1, LRRC39, PLXDC1, FAT2, GRK2, REN, ATP5MGL, RPA2, COX16, PTPA, CDH20, RDH5, MAT2A, YTHDC2, RPS6KA3, VDAC1, SGSM2, ZNF429, TRAPPC2L, ADISSP, ZNF710, GIT1, SYT3,
MYDGF, TLCD4, ZNF577, SURF4, RAB3IL1, ADCK5, SIX1, VILL, EPPIN, DDIT4L, HTR1E, NPSR1, BBS5, MYH15, TMEM91, LIAS, SERPINB1, HIF1AN, SCRN2, CNOT7, NPIPA2, NUDT22, NFATC2IP, BTBD6, BID,
P2RX4, PLS3, SPAG1, CHMP2A, TTLL4, SCO2, PRKAR1B, IZUMO2, TMEM192, PHC2, SMG5, RRP1, NEDD4L, TMEM63A, TAX1BP1, L2HGDH, CTNNA1, MN1, FLYWCH1, BIK, VARS2, LENG9, RNF8, NFIB, VPS51,
PGRMC2, RNF150, ANGPT1, POU3F1, MGST3

Decreased expression (130):
COL15A1 TFPI LRRTM2 PIH1D2 LYG2 LDHD SPINT3 G0S2 HPCAL4 MAPK15 SUN3 DEFB134 CLCNKA FRMPD2 MRPL53 SULT1A3 ANPEP MEI1 RRH GPR139 DLK2 NHLRC1 RHBDL1 CDH26 PLN
IDI2 RNF207 FOXN4 ITGAL TFF3 RASGEF1C FOXO3B SLC16A14 COX6B2 DHX35 AP2S1 SMAD3 SPR ETV5 TOX4 COA3 RNF19A LRRC27 SPG11 C2orf72 PPP1R42 NDUFA9 RDH14 OSMR VPS29
NAV2 PF4 MTFMT CTIF ROCK1 ARHGAP25 LOC728743 C5orf58 NTMT2 PKP3 DNAH1 EFEMP2 PADI2 PROKR2 SPINK2 INHBE IL12RB2 ANKRD50 NDUFS7 EIF2AK2 RRAGB ADGRV1 CMTM7 GNB1L MAP10
TNPO2 OR56A1 STIM1 CHMP4A HEMK2 PLXNA3 BNIPL CACNB3 LRP4 POLD2 AMIGO2 PLCL1 CDHR1 CCNQ ABCA5 RNGTT SHISA9 FOXRED1 ZNF654 DMTF1 CHD8 ATOSB ZNF829 UCP2 NUDT16L1
PPAN LRRC41 BBIP1 EPN2 AK9 INPP5B ID4 SIRT2 BACC1 BCL6 HIF1A FBXO42 ABHD16A TLE4 RHOC SNX27 ASPM GPR137C VPS53 TMEM186 TTPAL SLC30A3 SNX3 SPSB1 GTF2I
UBR4 DMGDH ROR1 ATXN3 SEL1L
